Organism: Mus musculus (genes given as human orthologs)
Source: ChEA3 benchmark signatures
Content: genes that go up after a single transcription factor is knocked out, knocked down or overexpressed (GEO study)

Genes (237):
ABHD5 ACSL1 ADGRG3 ADPGK AGTRAP AK2 ALDH2 ALYREF ANKRD22 ANKRD28 ANXA1 ANXA3 AOAH APMAP APRT ARHGEF39 ARHGEF4 ATF4 ATP2A3 ATP5MC3 AURKA AURKB BCKDK BIRC5 BORA
BRD3 BUB1B C1QTNF12 C3 CAPG CASZ1 CCDC125 CCDC86 CCNB1 CCNO CD177 CD63 CD69 CD81 CDC20 CDCA3 CDCA7 CDCA8 CDK2 CDKN3 CEBPE CENPT CISH CKAP2 CKAP5
CLDN1 CLDN15 CRISPLD2 CTDSPL CTNNA1 CTSG CXCL2 CYB561A3 CYC1 DARS1 DDX11 DEGS1 DENND2A DGAT1 DNMT1 DOK2 DPAGT1 DSTN DTYMK EEF2 EIF4E3 ELANE EMP3 ESCO2 ETFA
ETHE1 F5 FBXO10 FCHO1 FCMR FEN1 FFAR2 FIGNL1 FLOT2 FMNL2 FNTB FOSB FOXM1 GAS7 GCA GDE1 GFI1 GJB3 GOLIM4 GPC1 GPR160 GPR84 GYG1 H2AC11 H2AC12
H2AC13 H2AC15 H2AC21 H2AC7 H2AX H2AZ1 H3C6 HINT3 HMGB2 HSD11B1 HVCN1 IGFBP4 INCENP INHBA IRAG2 ITGAM KCNAB2 KIF18B KIF22 KIF2C KIF4A KLHL6 KNTC1 LAMTOR4 LARS1
LBP LHFPL2 LSM8 LTB4R LTF LY6G5B MAD2L1 MANEA MAPK13 MARVELD1 MCEE MCM5 MED16 MEGF9 METTL9 MGST2 MLST8 MNS1 MOGAT2 MPHOSPH6 MPO MRPL28 MS4A3 MSANTD3 MSRB2
NCAPH NDUFA11 NDUFV3 NHSL2 NKG7 NQO2 NR2F6 NRP1 NSMCE1 NT5E NUP210 OLFM4 OLFML2B ORC6 ORM1 PAQR7 PBK PDK3 PGP PHLDA1 PIGU PLK1 PLSCR1 PPIA PPM1M
PPP3CB PRC1 PRKACB PRTN3 RAB28 RAB3D RANBP9 RASL11B RBFA RECK REEP4 RGCC RHOU RNASEH2B RNASEH2C RPA1 S100A1 S1PR4 SAPCD2 SELENOO SEPTIN1 SEPTIN5 SFXN1 SGO2 SLC17A9
SLC39A11 SLC6A12 SNHG5 SNRPD1 SNRPD3 SP140 SPC25 SRSF5 SSRP1 ST3GAL5 STAP1 TBC1D8 TBCA TBCB TECR TFDP1 THBS1 TIAM1 TMED3 TMEM205 TMEM216 TMEM242 TMEM256 TMEM63A TNFAIP3
TNFSF13B TNNT1 TOP2A TRAPPC2L TROAP TST TUBA1B USP39 USP5 VCL WIPI1 ZMPSTE24

Experiment: IRF8 KO MOUSE GSE39228 CREEDSID GENE 2195 UP
